Organism: Homo sapiens
Source: Enrichr library LINCS L1000 Chem Pert
Set type: genes differentially expressed after treatment with a drug or compound
Resource: https://clue.io/

Up-regulated or higher (42):
- ACTB (actin beta)
- ADH5 (alcohol dehydrogenase 5 (class III), chi polypeptide)
- ALMS1 (ALMS1 centrosome and basal body associated protein)
- AMT (aminomethyltransferase)
- AMZ2 (archaelysin family metallopeptidase 2)
- APBB2 (amyloid beta precursor protein binding family B member 2)
- ARHGAP25 (Rho GTPase activating protein 25)
- ARHGAP28 (Rho GTPase activating protein 28)
- B3GALT1 (beta-1,3-galactosyltransferase 1)
- BATF (basic leucine zipper ATF-like transcription factor)
- BET1 (Bet1 golgi vesicular membrane trafficking protein)
- BHLHE40 (basic helix-loop-helix family member e40)
- BUB1 (BUB1 mitotic checkpoint serine/threonine kinase)
- C2orf68 (chromosome 2 open reading frame 68)
- CA12 (carbonic anhydrase 12)
- CA5BP1 (carbonic anhydrase 5B pseudogene 1)
- CBFA2T2 (CBFA2/RUNX1 partner transcriptional co-repressor 2)
- CCR9 (C-C motif chemokine receptor 9)
- CDKN2A (cyclin dependent kinase inhibitor 2A)
- CLEC4M (C-type lectin domain family 4 member M)
- CPNE6 (copine 6)
- DLGAP4 (DLG associated protein 4)
- DSG2 (desmoglein 2)
- EP400 (E1A binding protein p400)
- ESR1 (estrogen receptor 1)
- FANCI (FA complementation group I)
- GHR (growth hormone receptor)
- GMNN (geminin DNA replication inhibitor)
- H2BC8 (H2B clustered histone 8)
- ITGA8 (integrin subunit alpha 8)
- KANSL1L (KAT8 regulatory NSL complex subunit 1 like)
- KLHL22 (kelch like family member 22)
- MSH6 (mutS homolog 6)
- NAXD (NAD(P)HX dehydratase)
- NOTCH1 (notch receptor 1)
- PROS1 (protein S)
- PTK2B (protein tyrosine kinase 2 beta)
- SMC1A (structural maintenance of chromosomes 1A)
- SPP1 (secreted phosphoprotein 1)
- STK10 (serine/threonine kinase 10)
- USP14 (ubiquitin specific peptidase 14)
- XPO7 (exportin 7)

Down-regulated or lower (21):
ARID3B ATP13A1 BCL6 BICC1 CCDC33 CD55 CDC14B ERC2 FEZ2 LARP1 NET1 NQO2 NR2E3 NRSN2 NRTN PLXNA1 QTGAL SLC22A1 SMG7-AS1 SYNRG TBPL1

Gene list: CPC015 MCF7 24H-duloxetine hydrochloride-10.0
